# ML264_KATO III

Organism: Homo sapiens
Source: Harmonizome dataset Tahoe Therapeutics Tahoe 100M Perturbation Atlas
Set type: drug perturbation
Association: gene-drug perturbation associations by differential expression of gene following drug perturbation
Measurement: gene expression by RNA-seq

ML264 perturbation in KATO III cell line (Tahoe Therapeutics)

Increased expression (100):
HSPA5, LMO7, AREG, PPP1R15A, GFPT1, CMIP, EXT1, APLP2, SPTBN1, HM13, AKAP13, SEPTIN9, HYOU1, P4HB, GOLGB1, GDA, RABGEF1, ERO1A, MAP1LC3B, ANXA1, CD55, FAM107B, GCLC, SEL1L, SEC31A,
EEF1A1, VMP1, HUWE1, HSPA9, MBNL2, ERRFI1, PTMA, NDRG1, TXNRD1, CUX1, SIK3, PLEC, EEF2, EPS8, IER3, TFF1, AP2B1, PGM3, CDK13, MGAT5, HERPUD1, NBR1, RAB1A, COPB2, UFM1,
BTBD9, HELZ, RCOR1, SNX9, GPRC5A, TBC1D22A, NCEH1, PDXDC1, CLTC, TPT1, NIBAN1, DDX6, PPIB, TOM1L2, KDM6A, BRD2, SERINC3, GTPBP2, MCL1, MUC13, HBP1, USP53, MYO1E, HSP90B1, NEDD4L,
LIPH, HNRNPA1, TMED2, VEGFA, UGCG, LRRFIP1, TAF15, TJP1, NFE2L1, RPL31, MYL6, HIVEP2, ITGB1, GANAB, N4BP2L2, EIF4A2, MPZL3, PMM2, ZKSCAN1, MYOF, ZNF146, SGMS2, SMAD3, VIM, RRM2

Decreased expression (100):
FGFR2, NPSR1, GMDS, TMSB10, HSP90AA1, MAML2, CTNNB1, HSD17B12, KRT8, CDK6, H1-0, LOC112694756, KRT18, S100A6, TMSB4X, EHBP1, CEMIP, RPL23, RPL26, TNIK, ACTN4, B2M, POTEF, STAT1, EEPD1,
RRBP1, DDX5, GPX2, RUNX1, PLSCR1, SYNE2, ATF7IP2, RPL18, PDIA4, RPS19, GNAS, RPL12, SCD, INSIG1, AHNAK, FLNB, ATF5, AHR, GARS1, RPS21, MBNL1, TMEM123, EPCAM, MTUS1, TRPS1,
RALGAPA2, PFN1, HMGA1, ST14, POF1B, NF1, SHROOM3, S100A10, GAPDH, COBL, PDIA3, EPB41L1, PARP14, CD2AP, CD46, RAD51B, PIAS1, AUTS2, DDX60, PRELID2, ACSL3, PHF14, RPL19, ADD3, GNB2,
DLG1, CBX3, LY6E, ACTG1, CEACAM6, ITGB4, KRT19, RNF213, FRMD5, ZC3H12B, FDFT1, SAMD12, KMT2A, RPS24, DEK, EIF1, RPL34, SKAP1, PRRC2C, NFIA, ACACA, RPL32, OXR1, IL1RAP, IFI27
